K562 CYC116 10UM 24H
Homo sapiens, Enrichr library Sciplex Drug Perturbation Signatures 2025

Set type: genes differentially expressed after treatment with a drug or compound
Resource: https://jaspar.elixir.no/

Up-regulated or higher (500):
ABCA8, ABHD18, ABI2, ABL1, ACACA, ACADM, ACBD6, ACD, ACSM3, ACTR2, ADAM10, ADD1, ADGRB3, ADGRV1, ADNP, AFF4, AGAP1, AGO3, AHCYL2, AHI1, AK1, AK3, AKAP10, AKAP12, AKAP8,
ANAPC5, ANGEL2, ANGPT1, ANK3, ANKIB1, ANKRD11, ANKRD28, ANO10, AOPEP, AP1S2, ARHGAP21, ARHGAP24, ARHGAP5, ARID1B, ARID2, ARID4B, ARIH2, ARL13B, ARL5A, ARRB1, ASAP1, ASCC2, ASXL2, ATG5, ATP6V1C1,
ATXN2, ATXN7L1, AVL9, BAZ1B, BCAP31, BCAS3, BCL2L13, BCL7C, BICRAL, BRD10, CABIN1, CADM2, CAMKMT, CAMTA1, CAPZA2, CASS4, CBFB, CBR4, CCDC66, CCDC82, CCM2, CCT5, CD47, CDH12, CDKAL1,
CENPK, CENPP, CEP170, CEP192, CEP83, CFDP1, CHPT1, CHST12, CIAO1, CIZ1, CLASP1, CLIC1, CLIC4, CLSPN, CLSTN1, CMC1, CMIP, CMSS1, CNOT4, COG5, CORO1C, CPEB1, CPED1, CRBN, CRPPA,
CSTF3, CUX1, CWC27, CYP20A1, DAGLB, DCTN4, DHX32, DHX36, DNAH14, DNAJC1, DNAJC11, DNAJC16, DPF3, DPY19L1, DROSHA, DYM, DYNC2I2, EDEM3, EFR3A, EHBP1, EI24, ELAVL1, ELF2, ELP4, EML2,
EML4, ENPP3, EPC1, EPS15, ERBIN, ERCC3, ERI3, EXOC4, FAF1, FAF2, FAM133B, FAM135A, FAM13A, FAM222B, FANCA, FANCL, FARS2, FASTKD1, FAT1, FBXL17, FBXL20, FBXL4, FGGY, FKBP5, FNBP1,
FOXP1, FYB1, GABRE, GABRG3, GAK, GALK2, GALNT10, GALNT5, GAPVD1, GDF15, GEN1, GMPS, GNGT1, GOLIM4, GPC5, GPC6, GSE1, GTF2IRD1, HAT1, HDAC2, HDAC4, HEATR5B, HIP1, HIVEP1, HOOK3,
HS2ST1, IARS2, ICMT, IGF2BP3, IGF2R, INTS10, INTS4, INVS, IQCB1, IRF3, JMJD1C, KANSL1, KANSL1L, KATNIP, KCMF1, KCNQ5, KDM2A, KDM2B, KDM6A, KHSRP, KIF13A, KIF2A, KIF5B, KLHDC10, KLHDC4,
KLHL27, LAMP2, LARP1B, LDAH, LDHD, LIMD1, LIMK1, LIN28B, LIN9, LMNB2, LMO2, LMTK2, LPIN1, LPIN2, LRP8, LRPPRC, LRRC20, LRRC58, LRRFIP2, LSM14A, MACROH2A1, MAN2A1, MANEA, MAP2K5, MAP7,
MAPK1, MAPK8, MAST2, MBNL1, MBNL2, MCM8, MECP2, MED13, MED15, MEF2C, MEGF9, MFGE8, MICU1, MIDEAS, MMAB, MMS22L, MORC2, MPC2, MPHOSPH9, MRE11, MRM2, MRPL1, MRRF, MTMR1, MTO1,
MUSK, MYLIP, MYO19, MYO1D, MYOM1, N4BP2L2, NAA35, NALF1, NAV1, NBAS, NBEAL1, NCAM2, NCK2, NCOA1, NCOA7, NDC80, NDUFAF2, NECTIN2, NEK7, NEMF, NFATC3, NKTR, NLRP1, NME7, NMNAT1,
NOL4L, NONO, NOSIP, NRF1, NSD3, NSMAF, NSUN6, NUCB1, NUDT19, NUDT3, NUP153, NUP43, OGA, ORC4, OSBPL5, OXNAD1, OXSR1, PACS1, PARD3B, PAXBP1, PCBD2, PCM1, PCMT1, PDE3B, PDE7A,
PDIA6, PDPK1, PEAK1, PHF14, PHF20, PHF21A, PHGDH, PHIP, PHLPP1, PIAS2, PIGL, PIK3C3, PIK3CA, PIK3CB, PIN4, PIP4K2A, PJA2, PKN2, PLA2G12A, PLAGL1, PLCL1, PLEC, POLA1, POLD2, POLK,
POLR2A, POU2F1, PPFIA1, PPIP5K2, PPM1E, PPP1R12A, PPP2R5A, PPP2R5E, PPP4R1, PRELID2, PRIM2, PRKAR2A, PRKCA, PRP4K, PTH2R, PTPRC, PWWP2A, QPRT, QRICH1, R3HDM1, RAB10, RAB27B, RAB5A, RAD51B, RAI1,
RALGAPA2, RAP1GDS1, RB1, RB1CC1, RCL1, RCOR3, RERG, RFX1, RHAG, RHOH, RIC1, RICTOR, RIOK3, RNF38, ROBO2, RORA, RPL38, RPRD1A, RREB1, RUNX1, RYBP, SAMD4A, SAMSN1, SATB2, SCAF11,
SCARB1, SCD, SCMH1, SCN9A, SCYL3, SELENOI, SERPINA2, SETD5, SFMBT2, SHMT1, SIK3, SIN3A, SLBP, SLC25A12, SLC25A13, SLC25A33, SLC30A9, SLC33A1, SLC35E3, SLC35F5, SLC44A5, SLC7A11, SLCO2B1, SMARCC1, SMG9,
SMURF1, SMYD3, SNX9, SOAT1, SOX5, SP3, SPC25, SPIDR, SPIRE1, SPPL3, SPRED2, SRPK1, SRPK2, SRSF11, ST3GAL3, ST6GAL1, STAT5B, STK40, STMP1, STON2, STXBP5, STYXL1, SUCLG2, SUMF1, SUZ12,
SWI5, SYCP2L, TAF3, TANK, TBC1D14, TBC1D31, TBC1D32, TBC1D4, TENM1, TEX15, TFDP2, TFPI, THRB, TLK1, TMCO1, TMEM120B, TMEM131, TMEM164, TMEM167A, TNFAIP8, TNPO1, TOGARAM1, TOP2B, TOX4, TPGS2,
TRAP1, TRIM66, TRPS1, TTBK2, TULP4, TUSC3, UBA3, UBAC2, UBE2D3, UBE2E3, UBE3C, UBE4B, UBR2, UHRF1, USP49, UVRAG, VKORC1L1, VPS35L, VPS41, VPS45, WAPL, WDR27, WDR4, WDR59, WDSUB1,
WNK1, WWP1, XIAP, XPO4, XPO6, XRCC2, XRN1, XYLB, YIPF4, YME1L1, YWHAZ, ZBTB35, ZC3H3, ZCCHC7, ZEB2, ZHX1, ZMYM4, ZNF280D, ZNF609, ZNF644, ZNF714, ZNF804B, ZNRF1, ZRANB3, ZSCAN30

Down-regulated or lower (500):
SDF4, ATP6V0D1, DDX54, EGLN1, HDAC3, PTPRJ, SEH1L, PPP1R9B, TASOR2, ACSS2, RALGAPA1, ETFA, RAPGEF1, QKI, NRDC, USP47, UBA2, NCOR2, GATAD2B, TNIK, CHST11, TAC4, TPT1, SNX29, RPS5,
MRPS18B, ITCH, FNDC3B, H2AC6, SCAND3, ATP6V0A2, FHIT, ALDH1A2, CCNY, ZC3HC1, STAU2, RPL18, LRP5, SAMD4B, DIP2A, RPL7A, FBXL13, TRIM24, RNF216, CPEB4, HSPB1, SLC7A6, SCAF8, MARK3, RANBP9,
RPS8, CDC14A, RAB1A, SEC31A, HBG2, YARS2, JARID2, FARSA, SRGN, CANX, G3BP1, ENSA, TMC6, SQLE, GORASP2, TMOD1, FLNA, EIF3H, BUB1, GAB2, ATP5F1B, GATA3, FIRRM, METAP1, TMEM245,
DHX9, OSBPL3, SEC24B, CRKL, SPC24, FOXJ3, MPHOSPH8, BRCA1, KMT2A, PRRC2C, NT5DC1, NEDD4L, MRPS31, SMARCC2, TOP2A, GFOD1, NF1, RELN, CNTNAP2, KDM4B, TUBB, IQGAP1, MON2, PRKACB, PMEPA1,
HBZ, TRA2A, HNRNPC, LAS1L, UBTF, VDAC1, MTCL2, AKIRIN1, RPL31, ZNF800, TMUB1, RPS27A, LDLR, UBAC1, CCDC91, CLINT1, PPIL2, NCOR1, SERBP1, PDLIM7, TMBIM6, GBE1, YIPF6, HBE1, MAML2,
TMEM181, SEC16A, CAP1, BRK1, RASSF3, ILRUN, OGDH, NPAT, KMT2C, PDE4DIP, TIMM23, ANP32A, SLC38A2, DARS1, CUL1, CHORDC1, NFE2, CFAP161, BPTF, TMEM165, KHDRBS1, RPS6KB1, KDELR1, ROCK1, ACOD1,
HSP90B1, WDR48, ANXA2, ISG20L2, SESN2, ATP5MC3, CSDE1, PCDH9, FAM168A, PRKCSH, KNL1, TBL1XR1, BACH2, AP3B1, MAN1A2, RPL37, VWDE, TPI1, MED13L, COPS2, NR2F2, TGFBR3, ERI1, DPM1, TOMM70,
GAPDH, ETF1, ZFAND3, SMC1A, CTNNA1, HELZ, ECPAS, NSD1, GNPDA1, SEPTIN9, ATAD3A, TRAPPC10, CDK12, ENO1, NPTN, WT1, GSPT1, FAM13B, SEMA4B, SLC6A6, MAPRE2, TCF7L2, WWOX, NOLC1, PRAME,
OAZ1, SLC2A13, RABGAP1L, PRMT3, NCKAP1, DPP8, USP32, RSF1, EIF2S2, PIAS1, HECTD4, LRRC4B, RAI14, KRT19, CSE1L, CKAP5, NUMB, PCSK6, CNOT10, MAN1A1, PNPT1, SMARCA4, MMADHC, ACSL3, RPL7L1,
CBL, CHD4, RFC2, NLN, DCAF16, GLYR1, KRT8, ABO, DDB1, SOX6, LDHA, HSP90AA1, CREB3L2, DENND1A, GPBP1, MTPN, ZC3H7A, MTREX, TTC7B, SORT1, AGPAT4, HBG1, ZNF496, PIEZO1, DBN1,
LDB2, RSL1D1, SHOC2, ARL15, CHCHD2, STIP1, OPA3, GFPT1, H3-3B, SLC25A21, DOCK8, TANC2, CDC25C, LIMS1, DYNC1H1, CLIP1, KPNB1, ZDHHC14, TRAPPC8, RPS11, PAFAH1B2, MAP1B, CELF2, LRBA, TIMP1,
PCGF5, DRC8, EHMT1, ROCK2, TOMM40, MLXIP, KTN1, RPS15, RPS19, LTBP1, PIK3C2A, FANCI, ZBTB7A, RERE, PIF1, CEPT1, PHKB, CALN1, RASA2, SSB, KPNA2, CLOCK, GPHN, TBL1X, LMNA,
HMGA1, SACK1A, TRIM14, CMTM4, B4GALT5, SMIM44, RPL12, FDPS, ZNF146, KIF2C, RTN4, CDIN1, RBM6, KIF20B, ACTN4, NOL10, ITGA5, DENND5A, MAPK9, APLP2, CYRIB, RPL22, SLC10A7, OTUD7B, SBF2,
SENP6, PICALM, BRCA2, TMEM127, CDCA2, RPL35A, KAT6B, SMC3, DDX17, EIF3I, FCHO2, HOMER1, DNMT1, ELL2, XPO5, RNF213, EDARADD, SREBF2, B4GALT1, FLT1, TTF2, USP6NL, SMG6, MED12, RCOR1,
VIM, DOT1L, POTEF, AP3D1, AKAP8L, ABCE1, EEF2, ARHGAP6, ZFPM2, PTRH2, HDAC5, CLIP2, NUP160, P4HA1, AHNAK, SIPA1L1, UBP1, ASPM, SUPT3H, TADA1, PPIB, NPLOC4, RIPOR3, CYCS, MOB1B,
PTPN12, COA1, GGA3, PEX14, IBTK, TRIM27, LARP1, HSPA5, CD44, RSBN1L, SUMO2, PI4KB, RPS29, ZNF367, PRC1, TXN2, ADAMTS3, CENPE, XRCC6, ADARB1, SLC9D1, RNF168, CENPF, EIF4G1, MYO18B,
MKI67, TBCE, ANO6, WSB1, FER, CTDSPL2, SLC39A6, NNT, NAP1L1, DSG2, KYAT3, PUM1, HSPA9, RNASE3, HEATR1, TMEM209, RPS17, DSCAM, PPP2CB, MACF1, DDX24, TMED10, SORBS1, ZFYVE28, ACBD3,
DSTYK, TAOK1, DDX56, ATXN10, ZNF106, CERS6, CCNF, H1-10, GGA2, FOXK2, PDIA3, PDZD8, P4HB, JPT1, GOLGB1, CUL5, TALDO1, COX6C, NUP214, AP2M1, FDFT1, SF3A3, TAF8, ARID1A, PRDX1,
SZRD1, SUGP2, HCFC1, OIP5, ZNF791, E2F3, ALDOC, NAA25, COMT, USP34, USP14, EIF5, CREBBP, MRTFA, INO80, ATP5F1D, BRWD1, KRIT1, CREB5, SLC25A16, SFTPA2, PROC, DNAJC2, SRSF4, TEAD1,
BAZ1A, GCLM, PDCD11, NIBAN1, SEC14L1, VARS1, PKM, TPX2, OXCT1, H4C8, THSD4, TMEM41B, PA2G4, BIN3, PDLIM5, YARS1, UTP20, RNF115, XPR1, ATP1A4, RPL13A, TUBA1B, ZMYND8, TPR, GOLGA4
